Organism: Homo sapiens
Source: Harmonizome dataset CM4AI KOLF21J CRISPRi Gene Perturbation Atlas
Set type: gene perturbation
Association: gene-gene perturbation associations by differential expression of gene A following perturbation of gene B
Measurement: gene expression by RNA-seq

Increased expression (236):
ROBO4, SLC22A13, LRG1, MUSK, WLS, SUSD2, UBE2U, CXCL1, SFTPB, GUCY2D, GNAT3, DSG3, SLC25A41, TNFSF15, LIPN, IZUMO3, HEATR9, GLUD2, ZNF662, EPPIN, FOXA2, DGAT2L6, ZNF467, PNMA5, MS4A15,
MS4A14, SMCO1, NPR3, NFE2, RDH16, ICAM2, CACNG3, ASCL5, NLRP8, NLRP3, CEACAM21, CYP4A22, PRDM1, MAS1, KCNE4, KCNE2, PSCA, SOWAHB, OC90, COPZ2, BFSP2, ATOH7, MPL, TMC2, TCN1,
CIMIP2A, ANKRD40CL, LOC112694756, FAM237B, PPP1R2B, VSIR, GBP3, SRGN, SPRR2F, MUSTN1, MYPN, WDR97, H2AP, CATSPERZ, CIMIP7, GNG14, FAM240A, CPNE8-AS1, CIMAP1D, PNMA8C, ARMH2, CFAP299, TENT5D, DEFB131B, REP15,
C15orf62, OR7C1, ITK, PTPRQ, SECTM1, PRB1, HBA2, CATSPERT, HMGCLL1, RHOXF2B, CDH5, PTP4A1, SCRT2, PGC, GATA2, LTB, OR10AG1, ARHGAP15, VCX3B, C6, CELA2A, GLIPR1L2, CDKN2A, PRRT4, COLEC10,
GOLGA6B, CNTF, SHOX2, LMOD2, CLIC2, EPGN, SVOP, ZC3H11D, TPPP2, UBL4A, CDH17, SYNGR4, PRSS38, SPTBN5, OTOP2, INCA1, PCDHGB2, EDN1, DYDC1, CEBPE, CALHM1, CLEC4D, WFDC6, GML, CCDC27,
KLF2, EVPLL, UGT2B15, IL40, CHI3L1, CRYBB3, KIAA1210, ZEB1, UBQLNL, POF1B, CERKL, GP1BB, NXF3, PPEF2, MT1M, DEFB134, CNGB1, KCNJ15, CHAD, CD80, RTN4RL1, SLC28A1, PSMA8, TGM4, GCNT3,
AMDHD1, UPK1A, ITGAM, AMER2, FAM25A, RGS4, ZMYND10, CEACAM16, KRT15, KRT17, TBPL2, ORM2, CSDC2, MBOAT4, LGALS14, SERPINB3, GBX2, FZD1, CASQ1, KCNA7, ESPNL, DNAH10, ADAMTS9, ELMOD3, ATP11A,
WAC, DEPDC1B, TTLL6, SKIC3, SLC27A2, PPTC7, TANGO6, SEZ6L2, SPAAR, ELOA, UBE2K, KSR2, MECP2, ACTR1A, AGL, MSANTD1, OTUD4, DLGAP5, GABPA, TBC1D22B, HELZ, AP3M1, COX4I1, TRIM26, NDUFS5,
ALYREF, CNOT6, GOLGA6L10, FA2H, DCAF10, SIX1, STAMBPL1, BGLAP, SIGMAR1, MCF2, ABCF2, HIF1A, ACP6, MUC19, PDCL2, ZFP14, CISH, SLC9B1, RARA, THNSL1, FTL, UPF1, HIRA, RETREG2, OLFM2,
LRRC4B, HABP4, COL6A2, NOL11, WWP1, RSPO2, HCFC1, SLC39A8, CFDP1, APBA3, DLGAP3

Decreased expression (90):
MROH8, SMIM24, SERF1A, NPIPB6, DGKG, ZNF496, FDXACB1, MAGED1, CIITA, PTX3, MMP3, UPK3A, IL12A, ANKRD62, GABRG1, TGM1, ZNF774, ICAM4, MAGEA4, SERF1B, FAM181B, NPIPA7, ZMAT3, NTRK2, DUSP13B,
RTL5, ALX1, ACSL6, LRRK2, HSD11B1, CCDC159, GABRR2, NOP10, SPMIP10, CLEC4C, CD53, GAB3, ASB16, CDKN2D, MSRB3, SLC41A3, UBQLN1, GDF3, BANK1, RAP1B, COL10A1, NKAP, RBSN, KIAA1671, MXRA7,
ASIC2, BICC1, GNG11, HTR2C, SLC37A3, RBM20, LGR6, ASMT, CCDC183, PLIN2, COQ8B, MYO5B, PGBD2, CCDC110, ABHD11, RFC1, ZNF713, PPIB, KIAA0753, FAM184A, SLC50A1, MTMR4, PHF6, CAPN1, FBLN5,
MKNK1, MRFAP1, ZNF568, LACTB, MRPL41, PIP5K1A, OCLN, FYTTD1, FANCG, RAN, FSD2, CSNK1A1, CRTC1, COL4A4, CRK

Gene list: DNAJC18
DnaJ heat shock protein family (Hsp40) member C18 (NCBI Entrez Gene Database, 202052)
